PCSK9
Homo sapiens, Harmonizome dataset CM4AI KOLF21J CRISPRi Gene Perturbation Atlas

proprotein convertase subtilisin/kexin type 9. This gene encodes a member of the subtilisin-like proprotein convertase family, which includes proteases that process protein and peptide precursors trafficking through regulated or constitutive branches of the secretory pathway. The encoded protein undergoes an autocatalytic processing event with its prosegment in the ER and is constitutively secreted as an inactive protease into the extracellular matrix and trans-Golgi network. It is expressed in liver, intestine and kidney tissues and escorts specific receptors for lysosomal degradation. It plays a role in cholesterol and fatty acid metabolism. Mutations in this gene have been associated with autosomal dominant familial hypercholesterolemia. Alternative splicing results in multiple transcript variants. [provided by RefSeq, Feb 2014] (NCBI Entrez Gene Database, 255738)

Set type: gene perturbation
Association: gene-gene perturbation associations by differential expression of gene A following perturbation of gene B
Measurement: gene expression by RNA-seq

Increased expression (242):
TMEM176A, GRIA2, GABRA6, NUGGC, GPR26, GPR22, PECAM1, OTUD6A, TRPV5, C1orf146, C9orf152, SCNN1G, NFAM1, GFAP, CAMP, NXPH4, FGL2, PCDHB6, NOXO1, SOX14, CCNB3, GJB4, GJB5, MUC5B, NLRP10,
LRRC10B, ZNF324B, SPAG8, SLC10A5, FGF6, FGF8, BTBD19, SMCO1, FAM81B, TWIST2, HIGD1C, RHOJ, ABCA4, ITIH2, CHRNB3, CD69, STX7, GNRHR, B3GNT3, ATOH1, TRPC5OS, GALR3, GYS2, ACY3, CHRNB2,
RDH16, ANKRD22, LOC107986837, ASB9, XKR3, OR52E5, GATA1, CNTN6, HNF1A, GPR132, TAS1R3, OR2D2, ARHGAP15, ALX4, ZNF726, ANGPTL8, SAXO3, SPMIP11, SPDYE8, GNG5B, SMIM31, INSYN2B, MPIG6B, AJM1, CFAP119,
MYORG, SLC12A5, FAM186A, KCNT1, AGTR1, LY86, NYAP2, CSRP3, HTR6, ASB15, CARD18, SLC5A1, VWA5B2, SLC26A1, UPK3A, FPR1, SOX21, RUNX3, ZAN, PGC, ZNF575, NPIPB9, UROC1, NR1I3, CD48,
MAG, TRIM60, LIPH, ISLR2, TCEA3, ERICH6B, PLET1, SPATA4, CDH15, TRIM50, DRD3, DRD2, PCDHGA2, BAHCC1, APBB1IP, KLF4, TPGS1, CDHR2, OR5H14, OXGR1, OR56A3, CST1, EFCAB3, TNR, ADGRA1,
HHATL, CYP2A6, C1orf105, MUC19, LYL1, CYP26B1, RIBC2, ORM2, MYADML2, NMBR, KCNA1, KCNA2, KCNA5, MEIS1, FBXO15, GALNTL5, LYPD5, IFI35, OR4D1, EMILIN1, RBM46, RELN, PRPH, GSDMC, CTXN2,
SCNN1D, PDCD1LG2, TPTE2, GPR62, DMRTB1, FUT3, ADAM20, RORC, MSANTD1, ZNF471, PADI1, SDSL, ZMYND12, SNTN, BOLL, CYP2W1, RUFY4, RHAG, GPBAR1, MAGEB17, SP100, GH1, C9orf57, CIDEA, CHRFAM7A,
LPA, GLB1L, ZNF132, ARHGAP20, MBOAT4, ICAM5, PMP2, KIF19, CLIC2, TCN1, ADAM29, CMTM2, CCNO, APOF, GSTK1, H3C13, KCNIP2, AGO4, PSMB2, HSD17B12, ZNF202, FSD1L, SLC47A1, EXTL2, SLC25A27,
CMBL, ANKMY2, GANAB, SH3BGRL3, SPON1, SPDYE10, NADSYN1, POM121L2, ICA1, NOX3, SNX2, MRPL16, PRRT2, PLEKHM2, NEO1, FGFR3, SLC31A1, PRKRA, IFIT5, ZFP41, CDC123, OVCH2, ARHGAP30, TEKTIP1, MT1E,
LMF2, GSKIP, FAM111B, NDUFS7, TC2N, DPAGT1, RALGPS1, HMGN1, CCDC74B, FNBP4, NAA30, PLP1, CHLSN, TLE3, VAT1, SUOX, CACNB3

Decreased expression (120):
FAM186B, PHYHIPL, TMEM82, KYNU, LGR5, BRICD5, IL2RB, MYO1E, ELL3, AOC1, OR2AG2, DISP2, CBFA2T3, TTLL2, ADAMTSL3, S1PR1, ATP12A, SP140, LGALS7B, MEP1B, IL4I1, PDE6C, HES7, SLC4A9, TNC,
ASB16, SPOCD1, NGFR, RAD51AP2, CEND1, TRIM58, CNTD1, ADGRL4, TMEM139, GPRC6A, CATSPERQ, ALOXE3, OR2F1, SLC52A1, AOAH, CLEC4A, CIMAP3, NPW, MRPL15, CAMK1, H4C16, NMI, C4orf51, SLC12A1, SPATA21,
SEMA4F, MGAT5, USP9X, COPRS, CDC7, CCDC174, TAF9, TSLIG1, WNT2B, ETFDH, CRY1, STS, ARFIP1, MRPL39, E2F2, REDIC1, PGM3, IRAK2, RDM1, FUCA2, SHROOM1, GAL3ST4, FES, TGFB3, CHRNA4,
MPZ, PLEKHJ1, STK11, PCGF1, H4C2, PLCXD1, ZNF611, UBE2D4, RENBP, SLITRK4, NTNG2, ZNF470, SOX6, SH3YL1, SF3A2, ZNF555, LENG1, KLK10, FBXW10B, CASTOR2, ARMCX1, TMSB4X, HMBS, ERLEC1, MORC2,
NAGLU, CLMN, HYLS1, NR2F6, ATP6V1B2, ZBTB25, GPR137C, RC3H2, RNF181, RAD51AP1, FAM234A, PCNX4, EIF4E, TRAF5, GNS, EHHADH, PARD6A, B3GALNT1, ZBTB7B, TMEM130
